Gene set: Oleic acid_HCT15
Species: Homo sapiens
Database: Harmonizome dataset Tahoe Therapeutics Tahoe 100M Perturbation Atlas
Description: Oleic acid perturbation in HCT15 cell line (Tahoe Therapeutics)
Set type: drug perturbation
Association: gene-drug perturbation associations by differential expression of gene following drug perturbation
Measurement: gene expression by RNA-seq

Increased expression (100):
- HSP90B1 (heat shock protein 90 beta family member 1)
- EEF2 (eukaryotic translation elongation factor 2)
- GBE1 (1,4-alpha-glucan branching enzyme 1)
- P4HB (prolyl 4-hydroxylase subunit beta)
- LOC112694756 (uncharaterized LOC112694756)
- HSPA5 (heat shock protein family A (Hsp70) member 5)
- GOLGA4 (golgin A4)
- P4HA1 (prolyl 4-hydroxylase subunit alpha 1)
- INTS6 (integrator complex subunit 6)
- PDIA4 (protein disulfide isomerase family A member 4)
- ERO1A (endoplasmic reticulum oxidoreductase 1 alpha)
- SPTAN1 (spectrin alpha, non-erythrocytic 1)
- DSCAM (DS cell adhesion molecule)
- TMTC2 (transmembrane O-mannosyltransferase targeting cadherins 2)
- BNIP3L (BCL2 interacting protein 3 like)
- APLP2 (amyloid beta precursor like protein 2)
- PLEC (plectin)
- MYH9 (myosin heavy chain 9)
- PPP1R15A (protein phosphatase 1 regulatory subunit 15A)
- TTC3 (tetratricopeptide repeat domain 3)
- ZSWIM6 (zinc finger SWIM-type containing 6)
- BRD2 (bromodomain containing 2)
- MCL1 (MCL1 apoptosis regulator, BCL2 family member)
- HSP90AB1 (heat shock protein 90 alpha family class B member 1)
- CANX (calnexin)
- GOLGB1 (golgin B1)
- HELZ (helicase with zinc finger)
- AKAP9 (A-kinase anchoring protein 9)
- SEC31A (SEC31 homolog A, COPII component)
- FTH1 (ferritin heavy chain 1)
- COPB1 (coat protein complex I subunit beta 1)
- LRRC23 (leucine rich repeat containing 23)
- HDLBP (high density lipoprotein binding protein)
- COG6 (component of oligomeric golgi complex 6)
- TMF1 (TATA element modulatory factor 1)
- SEC24D (SEC24 homolog D, COPII component)
- COPA (coat protein complex I subunit alpha)
- PFKFB3 (6-phosphofructo-2-kinase/fructose-2,6-biphosphatase 3)
- RUNX1 (RUNX family transcription factor 1)
- POLR2A (RNA polymerase II subunit A)
- SFTPA2 (surfactant protein A2)
- DNAJC3 (DnaJ heat shock protein family (Hsp40) member C3)
- SLC7A11 (solute carrier family 7 member 11)
- EEF1A1 (eukaryotic translation elongation factor 1 alpha 1)
- PLOD2 (procollagen-lysine,2-oxoglutarate 5-dioxygenase 2)
- FOXO3 (forkhead box O3)
- FNDC3B (fibronectin type III domain containing 3B)
- OGA (O-GlcNAcase)
- FLNA (filamin A)
- FOS (Fos proto-oncogene, AP-1 transcription factor subunit)
- PHF3 (PHD finger protein 3)
- UBA6 (ubiquitin like modifier activating enzyme 6)
- RIPK1 (receptor interacting serine/threonine kinase 1)
- SRP54 (signal recognition particle 54)
- HIVEP2 (HIVEP zinc finger 2)
- KRT18 (keratin 18)
- PGM3 (phosphoglucomutase 3)
- TMED2 (transmembrane p24 trafficking protein 2)
- KIAA1217 (KIAA1217)
- SUCO (SUN domain containing ossification factor)
- PDXDC1 (pyridoxal dependent decarboxylase domain containing 1)
- WDR26 (WD repeat domain 26)
- NBAS (NBAS subunit of NRZ tethering complex)
- ZNF638 (zinc finger protein 638)
- ARIH1 (ariadne RBR E3 ubiquitin protein ligase 1)
- SPAG9 (sperm associated antigen 9)
- GFPT1 (glutamine--fructose-6-phosphate transaminase 1)
- NPM1 (nucleophosmin 1)
- SEC24A (SEC24 homolog A, COPII component)
- SQSTM1 (sequestosome 1)
- HYOU1 (hypoxia up-regulated 1)
- RABGEF1 (RAB guanine nucleotide exchange factor 1)
- YEATS2 (YEATS domain containing 2)
- PRELID2 (PRELI domain containing 2)
- RIOK3 (RIO kinase 3)
- KDM4C (lysine demethylase 4C)
- RAB1A (RAB1A, member RAS oncogene family)
- RNF24 (ring finger protein 24)
- FHIP1A (FHF complex subunit HOOK interacting protein 1A)
- MON2 (MON2 regulator of endosome-to-Golgi trafficking)
- EIF4A2 (eukaryotic translation initiation factor 4A2)
- CALR (calreticulin)
- ZNF292 (zinc finger protein 292)
- SCFD1 (sec1 family domain containing 1)
- ARFGEF3 (ARFGEF family member 3)
- CEMIP2 (cell migration inducing hyaluronidase 2)
- CCDC186 (coiled-coil domain containing 186)
- RPL3 (ribosomal protein L3)
- HERC4 (HECT and RLD domain containing E3 ubiquitin protein ligase 4)
- ITGA2 (integrin subunit alpha 2)
- EIF4G2 (eukaryotic translation initiation factor 4 gamma 2)
- NEBL (nebulette)
- PAPOLA (poly(A) polymerase alpha)
- RNMT (RNA guanine-7 methyltransferase)
- ATXN1 (ataxin 1)
- EXT1 (exostosin glycosyltransferase 1)
- CALU (calumenin)
- HM13 (histocompatibility minor 13)
- ASNS (asparagine synthetase (glutamine-hydrolyzing))
- FNIP1 (folliculin interacting protein 1)

Decreased expression (100):
- PTMA (prothymosin alpha)
- FAT1 (FAT atypical cadherin 1)
- TMSB10 (thymosin beta 10)
- HSP90AA1 (heat shock protein 90 alpha family class A member 1)
- MKI67 (marker of proliferation Ki-67)
- TOP2A (DNA topoisomerase II alpha)
- NFAT5 (nuclear factor of activated T cells 5)
- TPT1 (tumor protein, translationally-controlled 1)
- SCD (stearoyl-CoA desaturase)
- RPL35A (ribosomal protein L35a)
- MT2A (metallothionein 2A)
- PKM (pyruvate kinase M1/2)
- TPM4 (tropomyosin 4)
- NUCKS1 (nuclear casein kinase and cyclin dependent kinase substrate 1)
- RPS6 (ribosomal protein S6)
- KPNB1 (karyopherin subunit beta 1)
- HNRNPA2B1 (heterogeneous nuclear ribonucleoprotein A2/B1)
- SERINC5 (serine incorporator 5)
- AHNAK (AHNAK nucleoprotein)
- S100A9 (S100 calcium binding protein A9)
- RPLP2 (ribosomal protein lateral stalk subunit P2)
- MSI2 (musashi RNA binding protein 2)
- ACTG1 (actin gamma 1)
- DLG1 (discs large MAGUK scaffold protein 1)
- RPS8 (ribosomal protein S8)
- HNRNPU (heterogeneous nuclear ribonucleoprotein U)
- TUBA1B (tubulin alpha 1b)
- HMGB2 (high mobility group box 2)
- CENPF (centromere protein F)
- RPLP1 (ribosomal protein lateral stalk subunit P1)
- TUBB (tubulin beta class I)
- CADPS (calcium dependent secretion activator)
- DIAPH3 (diaphanous related formin 3)
- S100A6 (S100 calcium binding protein A6)
- HSPD1 (heat shock protein family D (Hsp60) member 1)
- HMGA2 (high mobility group AT-hook 2)
- RPS3 (ribosomal protein S3)
- APBB2 (amyloid beta precursor protein binding family B member 2)
- S100A10 (S100 calcium binding protein A10)
- RPS19 (ribosomal protein S19)
- RAD51B (RAD51 paralog B)
- CCND1 (cyclin D1)
- ZNRF3 (zinc and ring finger 3)
- PFN1 (profilin 1)
- HMGB1 (high mobility group box 1)
- PHLDA1 (pleckstrin homology like domain family A member 1)
- ENO1 (enolase 1)
- POTEF (POTE ankyrin domain family member F)
- EPCAM (epithelial cell adhesion molecule)
- DCBLD2 (discoidin, CUB and LCCL domain containing 2)
- UBE2E2 (ubiquitin conjugating enzyme E2 E2)
- MGAT5 (alpha-1,6-mannosylglycoprotein 6-beta-N-acetylglucosaminyltransferase)
- SMC4 (structural maintenance of chromosomes 4)
- SLC38A2 (solute carrier family 38 member 2)
- MED13L (mediator complex subunit 13L)
- ASPM (assembly factor for spindle microtubules)
- RPS21 (ribosomal protein S21)
- CBX3 (chromobox 3)
- RPL26 (ribosomal protein L26)
- RPS25 (ribosomal protein S25)
- RPS24 (ribosomal protein S24)
- RPL34 (ribosomal protein L34)
- ARL6IP1 (ARL6 interacting reticulophagy regulator 1)
- IMMP2L (inner mitochondrial membrane peptidase subunit 2)
- LDHA (lactate dehydrogenase A)
- TUBB4B (tubulin beta 4B class IVb)
- TPI1 (triosephosphate isomerase 1)
- RPL23 (ribosomal protein L23)
- RBM25 (RNA binding motif protein 25)
- RPL37A (ribosomal protein L37a)
- FHIT (fragile histidine triad diadenosine triphosphatase)
- RPL36 (ribosomal protein L36)
- RPL5 (ribosomal protein L5)
- RPS27A (ribosomal protein S27a)
- PRKDC (protein kinase, DNA-activated, catalytic subunit)
- FRMD5 (FERM domain containing 5)
- RPL38 (ribosomal protein L38)
- RNF43 (ring finger protein 43)
- RPL8 (ribosomal protein L8)
- CUX1 (cut like homeobox 1)
- RPS29 (ribosomal protein S29)
- FAF1 (Fas associated factor 1)
- RPL19 (ribosomal protein L19)
- TCF12 (transcription factor 12)
- RAD21 (RAD21 cohesin complex component)
- HELLS (helicase, lymphoid specific)
- OLA1 (Obg like ATPase 1)
- DEK (DEK proto-oncogene)
- DIAPH2 (diaphanous related formin 2)
- PSIP1 (PC4 and SRSF1 interacting protein 1)
- RPS15 (ribosomal protein S15)
- ACACA (acetyl-CoA carboxylase alpha)
- WWOX (WW domain containing oxidoreductase)
- EREG (epiregulin)
- RPS23 (ribosomal protein S23)
- VTI1A (vesicle transport through interaction with t-SNAREs 1A)
- ACTN4 (actinin alpha 4)
- IGFBP4 (insulin like growth factor binding protein 4)
- SH3BP4 (SH3 domain binding protein 4)
- LMNA (lamin A/C)
